Gene set: Nomilin
Species: Homo sapiens
Database: Enrichr library LINCS L1000 Chem Pert Consensus Sigs
Set type: genes differentially expressed after treatment with a drug or compound
Resource: https://maayanlab.cloud/sigcom-lincs/#/Download

Up-regulated or higher (247):
TTN, PTPRE, SNRPD1, HNRNPM, SNRPG, ACOT9, CXCL8, WSB1, COL4A3, CDC42EP3, TLR4, P3H2, ERAP2, LAPTM4B, C7, PRG2, ITGB3, GTPBP8, SUV39H1, SMAD3, ENG, RPS17, RAB11FIP1, RNASE2, EIF1AX,
AZU1, COL18A1, MRPL33, LRRN3, PUF60, CLEC11A, AOC1, RTN2, COLEC11, CD69, HBB, CXCL1, VPS51, KLF4, ZNF665, EIF2S3, PDGFRA, PLS3, SFXN1, RGS1, CEMIP, SFTPB, NPTX2, CEACAM1, ZNF83,
PPP2R5E, PIN1, FBXL12, HHEX, PHKA1, INHBB, ACSL1, FCN1, PLAC8, ZBTB18, CNN2, HMGN1, MORF4L1, VIM, BST2, CYP2A6, TGFB1, HSPA8, CCDC85B, ZNF586, PIEZO2, ZNF611, MPO, HAUS2, CDH17,
MAP3K5, TCF7, CEACAM5, ATP5MG, NOTCH2NLA, CIAO3, MUC2, HAT1, RNASE6, PRR11, LAMP5, SFTPC, GPA33, TFRC, CDC42SE1, ZDHHC6, MNDA, PDE4B, ZEB2, SELL, KCNJ2, ATP8B1, MECOM, OPHN1, KRT23,
PRMT1, TNNI1, RRP12, ELAVL1, CD82, STAR, SLC3A1, OXA1L, ZNF160, BASP1, LUM, TAGLN2, GPATCH8, PID1, LOX, GAD1, VDR, TIMM9, PNO1, TOMM22, RAB14, LYZ, SAMSN1, PAFAH1B3, NOTCH1,
CALCRL, S100A12, SLC25A5, TIGAR, KANSL2, LIMCH1, SRGN, NDUFB5, PF4, FZD6, USP13, CCNA2, S100A9, SAC3D1, ODC1, PBX3, MAB21L2, HOXB5, FBN1, HBD, HSD17B2, PLAT, CCNL2, SEC11A, PRL,
DDX21, ZNHIT3, CHST2, DUSP1, NAV2, FERMT1, PTX3, SLC25A6, NID1, DEFA4, CCDC86, HOXB7, ELANE, NPM1, EEF1D, HABP2, DCK, IPO7, KRT20, FBL, GNG11, RPS16, GNG5, EPS8, PKIA,
DDX3X, DNMBP, UCP2, BTK, BICC1, FBXW12, ELF1, POGLUT2, NOTCH2, AGTR1, FUS, CXADR, BCLAF1, TMPRSS4, SCD5, AKR1B1, ENC1, BTG1, DLK1, HIGD2A, PRR16, NAP1L1, NXF1, RPS4Y1, ID3,
SFPQ, BDNF, EIF5A, PRKCSH, SET, DIP2A, RPL36, SRSF6, ILF2, CLASRP, HOXB2, RNASE3, HOXB6, TREM1, CLIC5, NTS, UQCRFS1, ADGRF5, TMC5, TCF21, FKBP10, HADHB, C4BPA, CNIH1, NREP,
RGCC, ARNT2, CDC42, FSD1, TXNIP, CLC, CTSG, THBS1, CEACAM6, TRIM31, CASP2, ZNF331, GPX2, DACT1, TACC1, NBPF10, SLC4A4, S100A2, F2R, TGFBR2, ZNF721, COL8A1

Down-regulated or lower (247):
A2M, AACS, ABAT, ACP5, ADGRG2, AGT, AHNAK2, AKR1B10, AKR1C1, ALDH1A1, ALDH1A3, ALDH3A1, AMACR, AMDHD2, ANXA1, APOD, AQP1, AQP3, ARPP19, ASPN, ATF3, ATP2B4, ATP6V1D, AZGP1, BAZ2B,
BBOX1, BUD23, C1S, C3, CACNA1A, CADPS2, CAMK2N1, CASP10, CDC20, CETN2, CFB, CFI, CHI3L1, CHI3L2, CKB, CLCN3, CLDN3, CLU, CMAS, CNN1, CNOT4, COBLL1, COCH, COG2, COG5,
COL4A5, COL5A2, COL6A2, CP, CPE, CRABP2, CRIP1, CRISP3, CRYAB, CRYBG1, CSRP1, CTH, CTSK, CYB561, CYP26B1, DCLK1, DDIT4, DNAJB1, DNAJC12, DUSP5, E2F2, ECM1, EFHD1, EIF5B, EPB41L3,
EPHX1, ESR1, FABP7, FGF13, FGFBP1, FN1, FRZB, FUT9, GABARAPL1, GAL, GALNT3, GALNT6, GATM, GCLC, GLUL, GM2A, GNAL, GNAS, GPM6B, GPNMB, GPRC5B, GRIA2, GSDME, HERPUD1, HLF,
HMGCS1, HMGN3, HMGN5, HOOK1, HP, HPGD, HSPA2, HSPA6, ID4, IDH1, IFI27, IFITM1, IFITM3, IGFBP2, IGFBP6, IL17RB, IL1A, INSIG1, INTS6, IQCK, ITM2A, JAK1, KCNMB1, KLHL21, KLK5,
KRT14, KRT19, KRT5, KYNU, LRIG1, LTF, MAOB, MGP, MMP9, MOCOS, MREG, MSMO1, MT1E, MT1F, MT1G, MT1H, MT1HL1, MT1M, MT1X, MXI1, MXRA5, MYO5C, NEBL, NHERF1, NKX2-2,
NME4, NPTXR, NPY1R, NR0B1, NRCAM, NRIP1, NSG1, NUP85, NUPR1, OLFML3, OPTN, OSR2, PALLD, PAPSS1, PCP4, PCSK1, PDGFD, PDGFRL, PECR, PEG10, PFN2, PIP, PLCB1, PLEKHA5, PLVAP,
POLR2I, PPP1R3C, PRKACB, PRNP, PRUNE2, PSIP1, PTGER3, PTN, QDPR, QPCT, RAB22A, RAB5B, RANBP9, RAP1GAP2, RBM47, REEP1, RETREG1, RRAGD, SCD, SCEL, SCG5, SCNN1A, SCRG1, SELENBP1, SERPINA3,
SERPINF1, SERPING1, SFRP1, SH3BGR, SH3BGRL, SLC24A3, SLC39A8, SLPI, SORBS1, SORD, SPR, SRC, SRD5A1, ST6GAL1, STEAP1, STK26, STK38L, SYBU, SYNM, SYT1, TBC1D16, TBC1D9, TCEAL2, TES, TF,
TGM1, TIAM1, TIMP3, TNFAIP6, TNS1, TPD52, TPD52L1, TPSAB1, TPSB2, TRIB3, TRIP6, TRPS1, TSPAN13, TUBB2A, TXNDC9, UAP1, UCHL1, UGDH, VWA5A, WBP2, WIPI1, XBP1
